CRCGN016_MCF10A.TP53.M_24H:I19
Homo sapiens, Harmonizome dataset Carcinogenome Chemical Perturbation Carcinogenicity Signatures

1,2-dichlorobenzene 100.8 um perturbation at 24 h in MCF10A.TP53.M (Carcinogenome)

Set type: small molecule perturbation
Association: gene-small molecule perturbation associations by differential expression of gene following small molecule perturbation
Measurement: gene expression by L1000 assay

Increased expression (4):
- ABHD4 (abhydrolase domain containing 4, N-acyl phospholipase B)
- SLC5A6 (solute carrier family 5 member 6)
- CDKN1B (cyclin dependent kinase inhibitor 1B)
- PACSIN3 (protein kinase C and casein kinase substrate in neurons 3)

Decreased expression (4):
- HAT1 (histone acetyltransferase 1)
- PCNA (proliferating cell nuclear antigen)
- TIMP1 (TIMP metallopeptidase inhibitor 1)
- MT2A (metallothionein 2A)
